# CCNC

Organism: Homo sapiens
Source: CM4AI KOLF21J CRISPRi Gene Perturbation Atlas, Harmonizome

Up-regulated genes (247):
ABCD2, ABRACL, ACE, ACOX1, ACP7, AHSG, AK3, ANKRD33, APBB1IP, ARL6IP1, ARMH2, ARSL, ASAH2, ASCL3, ASIC3, ASPH, BDH1, BIRC7, BMP3, C10orf105, C11orf86, C15orf62, C19orf25, C2orf78, C3orf22,
C7orf57, C8orf74, CACNG1, CALCRL, CALD1, CALHM1, CALHM3, CBY2, CCDC141, CCDC154, CCDC198, CCNO, CD79A, CD96, CDH5, CEACAM20, CFHR4, CHMP1B, CHODL, CHPF2, CHRNB2, CHRND, CLDN22, CNGB3, CRYBB2,
CSMD3, CST1, CSTL1, DAO, DRD5, DUSP8, EDIL3, EFCC1, EGR2, EPX, ERC1, EVI2A, EXOC3L2, FAM131C, FAM209B, FBXL8, FGF17, FGF6, GABRA6, GAL, GBP1, GDF9, GFI1, GFI1B, GGN,
GNPTAB, GOLGA8K, GP1BB, GPAT2, GPATCH11, GPR183, GPR21, GPR37L1, H1-4, HBZ, HCRTR2, HLF, HSD3B2, HSPB2, HTR6, IGFBP6, IGFL3, IL18RAP, IL1A, IL33, ITGA1, ITGA8, JAG1, KCNA2, KCNC2,
KCNH3, KCNU1, KIAA0825, KL, KLF2, KLF9, KLK5, KLLN, KRT17, LIPF, LIX1, LOC102723971, LRCH3, LRRC72, LY6K, LYNX1, LYZ, MAB21L1, MAGEA4, MAP3K14, MDFIC2, MED13, MEPE, MICAL2, MKRN3,
MORN2, MRGPRX3, MRPL14, MRTFA, MTPN, MUC20, MYCT1, MYL9, MYOF, MYT1, MZT1, NFAM1, NKX2-1, NPIPA8, NRG3, NTRK2, NUTM2B, ONECUT3, OR14A2, OR3A1, OR8D4, OTUD6A, PAK3, PALLD, PALM2AKAP2,
PDLIM5, PEX1, PGBDF, PGM3, PGM5, PGR, PHLDA2, PIGL, PKD2L1, PLEKHH2, PLEKHN1, POSTN, POTEI, PPBP, PRDM7, PRG4, PRLR, PRR15L, PRR18, PRR22, PRUNE2, PSCA, PTH2, PTPRB, PTPRE,
PTPRH, PYGL, PYGM, RAB13, RAD21L1, RAPGEF6, RASAL3, RBMS3, REEP6, RNASE7, RNF38, RSPH10B2, RSPH6A, RSPO3, RTL9, RXRG, S100A10, S1PR3, SAA1, SAA2, SCNN1D, SELENOW, SERPINA11, SERPINB1, SETBP1,
SFXN3, SIM2, SLC1A7, SLC25A16, SLC26A4, SLC28A2, SLC30A2, SLC30A6, SLC6A17, SLFN12L, SLITRK1, SMIM17, SMIM31, SORCS3, SP100, SPAG6, SPOCK2, SPRN, SPTBN5, STK11, STRADB, TAOK1, THSD4, TLE2, TMEM175,
TMEM52B, TMF1, TMSB10, TNFRSF10D, TNMD, TNRC18, TPBGL, TPD52L2, TPH1, TPM2, TPTE, TRDN, TSEN34, TSGA13, TSHZ1, TTBK1, UTS2, VCX3A, VSTM2A, VTN, VWA3A, WNT5B
